Organism: Homo sapiens
Source: Harmonizome dataset Tahoe Therapeutics Tahoe 100M Perturbation Atlas
Set type: drug perturbation
Association: gene-drug perturbation associations by differential expression of gene following drug perturbation
Measurement: gene expression by RNA-seq

Increased expression (100):
MYH9, COL6A3, ATP13A3, SMAD3, ELL2, FNDC3B, SERPINE1, LOXL2, RUNX1, PDE4D, COL4A2, SPTBN1, SLC6A6, HIF1A, NAMPT, FAM13A, CDK17, WNT5A, PDGFRB, USP3, ITGA3, ANO6, FRMD6, EEF1A1, EPAS1,
HSPA8, FLNA, KLF7, COL4A1, ANXA5, ZNF292, ANKRD28, SOD2, SNAI2, ADAMTS16, NR4A3, SPAG9, CPEB2, PALM2AKAP2, ACSL3, HUWE1, SEPTIN9, SYAP1, DYNC1H1, TRPC4, MDM2, UBA6, RARS1, APAF1, PSME4,
MSN, PLPP3, REV3L, ARHGAP21, DCBLD2, PTP4A1, MGAT5, SMOX, CAMTA1, ELP2, MIER1, ARF6, DCUN1D3, ARHGEF12, DUSP10, CHD1, TNFRSF10B, PIK3C3, TNIP1, WDR43, NCKAP1, PER1, PSMD12, THBS2, ANKRD17,
MALT1, HOMER2, SHB, SOCS5, RNF145, PPFIBP1, PTBP3, ZFC3H1, NR3C1, ATP2B1, ROBO1, NDRG1, PSMD14, SPRED2, YWHAZ, AHR, ADGRB3, SLC4A7, UBR5, TAPBP, TOP2B, LCORL, TENT4A, BHLHE40, TPX2

Decreased expression (100):
- VIM (vimentin)
- TMSB10 (thymosin beta 10)
- HSP90B1 (heat shock protein 90 beta family member 1)
- HSPA5 (heat shock protein family A (Hsp70) member 5)
- ADAMTS6 (ADAM metallopeptidase with thrombospondin type 1 motif 6)
- HLA-B (major histocompatibility complex, class I, B)
- HMGA2 (high mobility group AT-hook 2)
- GAPDH (glyceraldehyde-3-phosphate dehydrogenase)
- PRKG1 (protein kinase cGMP-dependent 1)
- NALF1 (NALCN channel auxiliary factor 1)
- FTL (ferritin light chain)
- B2M (beta-2-microglobulin)
- AKAP12 (A-kinase anchoring protein 12)
- MMP1 (matrix metallopeptidase 1)
- MT2A (metallothionein 2A)
- MMAB (metabolism of cobalamin associated B)
- CXCL8 (C-X-C motif chemokine ligand 8)
- KCNMA1 (potassium calcium-activated channel subfamily M alpha 1)
- RPS6 (ribosomal protein S6)
- PAPPA (pappalysin 1)
- PDE3A (phosphodiesterase 3A)
- TPT1 (tumor protein, translationally-controlled 1)
- RPS8 (ribosomal protein S8)
- RPLP1 (ribosomal protein lateral stalk subunit P1)
- ACTG1 (actin gamma 1)
- PITPNC1 (phosphatidylinositol transfer protein cytoplasmic 1)
- RPS19 (ribosomal protein S19)
- EIF1 (eukaryotic translation initiation factor 1)
- RPL34 (ribosomal protein L34)
- HLA-A (major histocompatibility complex, class I, A)
- PTMA (prothymosin alpha)
- RPL37A (ribosomal protein L37a)
- P4HB (prolyl 4-hydroxylase subunit beta)
- LIMS1 (LIM zinc finger domain containing 1)
- TPM4 (tropomyosin 4)
- ADAMTS12 (ADAM metallopeptidase with thrombospondin type 1 motif 12)
- ASPH (aspartate beta-hydroxylase)
- ERO1A (endoplasmic reticulum oxidoreductase 1 alpha)
- TGFBI (transforming growth factor beta induced)
- RPL19 (ribosomal protein L19)
- RPL23 (ribosomal protein L23)
- RPS12 (ribosomal protein S12)
- SPARC (secreted protein acidic and cysteine rich)
- OXR1 (oxidation resistance 1)
- ZSWIM6 (zinc finger SWIM-type containing 6)
- CDH13 (cadherin 13)
- FMNL2 (formin like 2)
- TIMP1 (TIMP metallopeptidase inhibitor 1)
- RPL9 (ribosomal protein L9)
- TM4SF1 (transmembrane 4 L six family member 1)
- RPL31 (ribosomal protein L31)
- COL6A1 (collagen type VI alpha 1 chain)
- MMP12 (matrix metallopeptidase 12)
- SEMA5A (semaphorin 5A)
- RPL26 (ribosomal protein L26)
- NCKAP5 (NCK associated protein 5)
- MAGI2 (membrane associated guanylate kinase, WW and PDZ domain containing 2)
- GLIS3 (GLIS family zinc finger 3)
- VCL (vinculin)
- ENO1 (enolase 1)
- RPL5 (ribosomal protein L5)
- BNIP3L (BCL2 interacting protein 3 like)
- RPL35A (ribosomal protein L35a)
- CANX (calnexin)
- RPS17 (ribosomal protein S17)
- HERC4 (HECT and RLD domain containing E3 ubiquitin protein ligase 4)
- TFPI2 (tissue factor pathway inhibitor 2)
- ENO2 (enolase 2)
- SAMD3 (sterile alpha motif domain containing 3)
- RACK1 (receptor for activated C kinase 1)
- INTS6 (integrator complex subunit 6)
- NPTX1 (neuronal pentraxin 1)
- JARID2 (jumonji and AT-rich interaction domain containing 2)
- INHBA (inhibin subunit beta A)
- TMEM158 (transmembrane protein 158)
- RPS3 (ribosomal protein S3)
- RPL11 (ribosomal protein L11)
- RPL37 (ribosomal protein L37)
- ADM (adrenomedullin)
- ARHGAP22 (Rho GTPase activating protein 22)
- CAVIN1 (caveolae associated protein 1)
- EMP1 (epithelial membrane protein 1)
- AGAP1 (ArfGAP with GTPase domain, ankyrin repeat and PH domain 1)
- SGIP1 (SH3GL interacting endocytic adaptor 1)
- FN1 (fibronectin 1)
- FBN1 (fibrillin 1)
- RPL12 (ribosomal protein L12)
- CEMIP (cell migration inducing hyaluronidase 1)
- CALR (calreticulin)
- PDIA3 (protein disulfide isomerase family A member 3)
- KTN1 (kinectin 1)
- DST (dystonin)
- MAML3 (mastermind like transcriptional coactivator 3)
- WSB1 (WD repeat and SOCS box containing 1)
- GNAS (GNAS complex locus)
- MED13L (mediator complex subunit 13L)
- FRMD4A (FERM domain containing 4A)
- HDAC9 (histone deacetylase 9)
- ABL2 (ABL proto-oncogene 2, non-receptor tyrosine kinase)
- RPL36 (ribosomal protein L36)

Gene list: Bisoprolol (hemifumarate)_hTERT-HPNE
Bisoprolol (hemifumarate) perturbation in hTERT-HPNE cell line (Tahoe Therapeutics)
